Gene list: CRCGN015_MCF10A.WT.HP_24H:J11
Species: Homo sapiens
Database: Harmonizome dataset Carcinogenome Chemical Perturbation Carcinogenicity Signatures
Description: tretinoin 33.43 um perturbation at 24 h in MCF10A.WT.HP (Carcinogenome)
Set type: small molecule perturbation
Association: gene-small molecule perturbation associations by differential expression of gene following small molecule perturbation
Measurement: gene expression by L1000 assay

Increased expression (67):
- HOXA5 (homeobox A5)
- SNAP25 (synaptosome associated protein 25)
- FHL2 (four and a half LIM domains 2)
- PNKP (polynucleotide kinase 3'-phosphatase)
- APBB2 (amyloid beta precursor protein binding family B member 2)
- NRIP1 (nuclear receptor interacting protein 1)
- BAG3 (BAG cochaperone 3)
- PDIA5 (protein disulfide isomerase family A member 5)
- DNAJB1 (DnaJ heat shock protein family (Hsp40) member B1)
- CASP7 (caspase 7)
- CNRIP1 (cannabinoid receptor interacting protein 1)
- STMN2 (stathmin 2)
- SPAG4 (sperm associated antigen 4)
- TAC1 (tachykinin precursor 1)
- EIF4EBP1 (eukaryotic translation initiation factor 4E binding protein 1)
- IL1B (interleukin 1 beta)
- HOXA4 (homeobox A4)
- ID2 (inhibitor of DNA binding 2)
- SYT1 (synaptotagmin 1)
- POLD4 (DNA polymerase delta 4, accessory subunit)
- SMAD3 (SMAD family member 3)
- NSG2 (neuronal vesicle trafficking associated 2)
- HERC6 (HECT and RLD domain containing E3 ubiquitin protein ligase family member 6)
- KLHL21 (kelch like family member 21)
- NPY (neuropeptide Y)
- CASK (calcium/calmodulin dependent serine protein kinase)
- WIF1 (Wnt inhibitory factor 1)
- CBR3 (carbonyl reductase 3)
- HOXA7 (homeobox A7)
- AGR2 (anterior gradient 2, protein disulphide isomerase family member)
- TCEA2 (transcription elongation factor A2)
- MICALL1 (MICAL like 1)
- ATP1A3 (ATPase Na+/K+ transporting subunit alpha 3)
- SCG3 (secretogranin III)
- BAG2 (BAG cochaperone 2)
- E2F2 (E2F transcription factor 2)
- INPP1 (inositol polyphosphate-1-phosphatase)
- LBR (lamin B receptor)
- HMOX1 (heme oxygenase 1)
- SERPINA3 (serpin family A member 3)
- CXCL6 (C-X-C motif chemokine ligand 6)
- MAP4K4 (mitogen-activated protein kinase kinase kinase kinase 4)
- ADGRE5 (adhesion G protein-coupled receptor E5)
- TAGLN3 (transgelin 3)
- GNA15 (G protein subunit alpha 15)
- SCN1A (sodium voltage-gated channel alpha subunit 1)
- SYN1 (synapsin I)
- DLGAP3 (DLG associated protein 3)
- CDCA4 (cell division cycle associated 4)
- SNAP91 (synaptosome associated protein 91)
- NEFL (neurofilament light chain)
- CENPU (centromere protein U)
- TBPL1 (TATA-box binding protein like 1)
- INPP4B (inositol polyphosphate-4-phosphatase type II B)
- CGGBP1 (CGG triplet repeat binding protein 1)
- PCSK1 (proprotein convertase subtilisin/kexin type 1)
- EYA2 (EYA transcriptional coactivator and phosphatase 2)
- SERPINE1 (serpin family E member 1)
- ACAA1 (acetyl-CoA acyltransferase 1)
- RAB23 (RAB23, member RAS oncogene family)
- CCDC59 (coiled-coil domain containing 59)
- RASSF1 (Ras association domain family member 1)
- ALDH1A3 (aldehyde dehydrogenase 1 family member A3)
- NEFH (neurofilament heavy chain)
- PTPN20 (protein tyrosine phosphatase non-receptor type 20)
- MTHFD2 (methylenetetrahydrofolate dehydrogenase (NADP+ dependent) 2, methenyltetrahydrofolate cyclohydrolase)
- POU4F1 (POU class 4 homeobox 1)

Decreased expression (38):
- PIK3C2B (phosphatidylinositol-4-phosphate 3-kinase catalytic subunit type 2 beta)
- SGK1 (serum/glucocorticoid regulated kinase 1)
- S100A4 (S100 calcium binding protein A4)
- POLR2I (RNA polymerase II subunit I)
- MSN (moesin)
- DSG2 (desmoglein 2)
- HMGCR (3-hydroxy-3-methylglutaryl-CoA reductase)
- SYNE2 (spectrin repeat containing nuclear envelope protein 2)
- IDH3B (isocitrate dehydrogenase (NAD(+)) 3 non-catalytic subunit beta)
- DNAJA3 (DnaJ heat shock protein family (Hsp40) member A3)
- HMGCS1 (3-hydroxy-3-methylglutaryl-CoA synthase 1)
- ZNF573 (zinc finger protein 573)
- CDS2 (CDP-diacylglycerol synthase 2)
- EDN1 (endothelin 1)
- CCNJL (cyclin J like)
- MAVS (mitochondrial antiviral signaling protein)
- UBOX5 (U-box domain containing 5)
- RAB36 (RAB36, member RAS oncogene family)
- MGRN1 (mahogunin ring finger 1)
- LZTS3 (leucine zipper tumor suppressor family member 3)
- RGS2 (regulator of G protein signaling 2)
- ZDHHC11B (zDHHC palmitoyltransferase 11B (putative))
- DDRGK1 (DDRGK domain containing 1)
- RASSF2 (Ras association domain family member 2)
- NLRP4 (NLR family pyrin domain containing 4)
- NEO1 (neogenin 1)
- BLCAP (BLCAP apoptosis inducing factor)
- EXPH5 (exophilin 5)
- SLC27A3 (solute carrier family 27 member 3)
- CYB5R5 (cytochrome b5 reductase 5 (putative))
- ZC2HC1C (zinc finger C2HC-type containing 1C)
- TZMP1 (transition zone microprotein 1)
- TMC5 (transmembrane channel like 5)
- MAGEF1 (MAGE family member F1)
- ERBB2 (erb-b2 receptor tyrosine kinase 2)
- CUTA (cutA divalent cation tolerance homolog)
- SIRPA (signal regulatory protein alpha)
- TMEM230 (transmembrane protein 230)
